# BRD-K31377965

Organism: Homo sapiens
Source: Harmonizome dataset LINCS L1000 CMAP Chemical Perturbation Consensus Signatures
Set type: small molecule perturbation
Association: gene-small molecule associations by differential expression of gene following small molecule perturbation
Measurement: gene expression by L1000 assay

Increased expression (232):
NOX4, SRRD, ZCCHC2, NBEA, MAPK10, ADORA3, SH3BGRL, SOCS6, MGAT4A, ABCB7, G3BP2, KCNJ16, EPCIP, ATG16L1, MAP4K3, AMD1, KARS1, EFR3A, ODAM, RPL23AP7, PUM2, CD86, SMS, KPNA5, GRIA4,
BLM, PARP8, CREBL2, NAA40, SYNCRIP, NOVA1, NUDT7, PIN4, IL1RAP, ZNF292, RCOR3, SPATA6, MTMR9, PMFBP1, KCTD3, ERI2, TCP10L, PPARGC1A, KAT2B, SYNJ2BP, TNFRSF11A, CROT, KCNIP1, KRTAP5-9, SLCO1C1,
HIF1A, M6PR, CPVL, EIF1AX, COQ7, TAS2R10, ZCCHC4, SMURF2, ZFX, MATCAP2, GNA12, PRKCA, ACP6, TRPC1, BAG5, TREM2, PKDREJ, DSCR4, DNM1L, RNGTT, NR2F1, TPCN1, EOLA2, ZBED8, TAS2R4,
TXLNG, UQCR10, CEP350, LMOD1, DDO, ETF1, C1orf21, ZFP30, ASTN1, SOBP, ATP1B2, LINC02249, SCAF4, BRINP1, PTEN, LGALS3, GRK4, HCRTR2, ADAP2, ACOX3, PDGFRL, PGK1, SLC25A12, TERF2, MLH3,
ZC2HC1C, TEX15, TAAR3P, ADAM22, OXTR, IFIT5, SLC16A10, LYZL6, LDLRAD4, MED14, KYNU, DDIT3, ITPR1, CST4, PPM1E, KCTD9, CRCP, NPY, CPE, CASD1, MIR9-1HG, ZBTB24, SAMD4A, WWOX, MEAF6,
BTBD1, EOLA1, HTN3, FAM120C, TRIM23, GABRB1, DGKI, CNGA3, SETD6, DMD, ADGRL3, TXN2, BCKDHB, IKBKE, RABGAP1L, SLC45A2, NR3C2, GCNT2, NUSAP1, ATP8B4, SPACA1, MSR1, RITA1, THSD7A, GPR85,
CCDC82, CLEC7A, MGST2, INPP5K, COX11, ZNF117, UBE2E1, STAT1, DENND4A, TRIM14, OGG1, C1orf54, GSTCD, COL8A2, IDH1, MCM9, TRADD, RLIG1, OAZ3, GOLGA8A, CLCN4, SLC25A46, TLR1, ZNF93, ELSPBP1,
GFAP, PHLPP2, ZNF45, EMC8, PEX12, ALK, CTNND2, SLC37A4, CREBZF, TCEAL1, SLC25A17, ESRRG, DCAF13, YARS2, DIO2, AGPAT5, SPRING1, FCGBP, PDK4, ZNF639, PRKACG, IGBP1, RRM2, FGD6, MARCHF6,
ACTR3B, USP18, PDE5A, KIF4A, PREPL, RNF17, TFB1M, PHKA1, CC2D2B, MAPK1, EFHD2, MAK16, CATSPERB, SLC16A6, SLC23A2, ARMCX4, PUDP, CPLANE1, KPNA1, PIK3R1, PSMG1, SEC31B, SLC4A4, RPAP2, FLVCR2,
MLYCD, MAGI2, HNRNPH2, NLGN1, SOAT1, MAB21L1, DAAM1

Decreased expression (226):
RBM6, MEST, LAX1, CYP2D7, PRPF31, PHACTR4, CR1, TSEN34, KLC2, MXD1, SLC22A7, ERBB3, HSP90AB1, NUCB2, SERPING1, H2BC9, CLASRP, IGFBP2, GANAB, TRO, PHF24, FUT1, MAST1, ALPL, SLC26A6,
RBM5, CCS, MAL, RPS20, UBE2S, EPS8L2, C11orf24, CDK5RAP2, C2, MANF, CTSD, PCSK6, CALR, CTSF, PIM2, IRF4, PSMC3, POU2AF1, CDK2AP2, STMN3, ELL, SNED1, SIGMAR1, SLAMF7, RPL3,
KLF6, SFTPD, LMAN2, PDIA4, C8B, PTK7, BCL2L10, ZC3H13, BAAT, ANGPTL8, FETUB, EML2, UBE2V1, CHPF, FKBP2, FCRL2, NFE2L1, SEC62, CD248, BHMT2, RRBP1, STAT3, SERPINH1, TSC22D1, P4HB,
COG4, SEMA3B, PRRG3, IL23A, P3H3, PPID, SHMT2, CYTH2, PCYT1A, PCK2, SERPINA10, PITPNM1, C4BPA, IQSEC3, SERPIND1, HSP90B1, CBS, RBM4, DDAH2, HMGCL, ABCF1, SLC35B1, DYSF, AGPAT2, KDELR1,
CD79A, SLC1A5, F11, PPP1R15A, RASIP1, TCP11L1, PRKACA, SKAP1, CPN2, POFUT1, MZB1, GOLGA2, RFX3, TTPAL, STX11, AGXT, NOTCH1, ERF, STAT2, HYAL1, KRT9, GP6, SRSF4, F9, ARHGEF1,
CFHR5, ATG3, DLX5, NDST1, NID1, RING1, CD19, DHX34, SPCS3, FXYD3, PTGIR, SLC35C1, SHISAL1, ADCY3, ATP8A2, CDC37, SLPI, RARG, PRSS12, AGER, IL16, CES1, MAP3K12, CALY, SELL,
TNNT1, ARTN, PDYN, KCNG2, GTF2H4, FCHO1, RPL11, SSR4, GSTA1, HLA-E, MYH7B, RNF208, ZNF324B, SDF2L1, OXT, TMEM176A, SP140, HLA-C, DSG3, SSR2, ULBP1, SERPINE1, SLC9A3, PER1, GSDMD,
RPL18, RGS3, CALCA, IL2, C8A, CBX2, RPL35, NUCB1, PKLR, CLPTM1, PON1, OTOF, MATN1, SLC22A1, CYTH3, ACTB, LDLR, GAB2, GFI1, NRG1, MMP14, GABPB1, GDF10, IL36RN, KLK8,
LMNB1, CTNNA1, SOX4, ADGRA2, LILRB3, PDCD11, CBARP, CNOT3, TFG, STK17B, GADD45A, NSD1, PSMD5, ATN1, FKRP, RCC1, TES, SMTN, FNBP4, ITIH1, ILRUN, SUPT6H, MMP26, CD226, FEZ1,
EMP1
